# BRD-K42918627_GSK-2126458_A549_24_h_0.04_um

Organism: Homo sapiens
Source: Harmonizome dataset LINCS L1000 CMAP Signatures of Differentially Expressed Genes for Small Molecules
Set type: small molecule perturbation
Association: gene-small molecule associations by differential expression of gene following small molecule perturbation
Measurement: gene expression by L1000 assay

Increased expression (111):
- SPINT2 (serine peptidase inhibitor, Kunitz type 2)
- MET (MET proto-oncogene, receptor tyrosine kinase)
- ZBTB38 (zinc finger and BTB domain containing 38)
- GBP2 (guanylate binding protein 2)
- TP53I3 (tumor protein p53 inducible protein 3)
- PLSCR4 (phospholipid scramblase 4)
- FOXO4 (forkhead box O4)
- CLU (clusterin)
- TM4SF1 (transmembrane 4 L six family member 1)
- CCNG2 (cyclin G2)
- CREBL2 (cAMP responsive element binding protein like 2)
- PNRC1 (proline rich nuclear receptor coactivator 1)
- TPM2 (tropomyosin 2)
- ATP9A (ATPase phospholipid transporting 9A)
- NBR1 (NBR1 autophagy cargo receptor)
- PRAF2 (PRA1 domain family member 2)
- DOCK9 (dedicator of cytokinesis 9)
- LTBP3 (latent transforming growth factor beta binding protein 3)
- BBX (BBX high mobility group box domain containing)
- EGFR (epidermal growth factor receptor)
- CAMK2N1 (calcium/calmodulin dependent protein kinase II inhibitor 1)
- ATP11B (ATPase phospholipid transporting 11B (putative))
- CXADR (CXADR cell adhesion molecule)
- KRT8 (keratin 8)
- CD40 (CD40 molecule)
- FSTL1 (follistatin like 1)
- MAFF (MAF bZIP transcription factor F)
- SSPN (sarcospan)
- CDKN1B (cyclin dependent kinase inhibitor 1B)
- AKT3 (AKT serine/threonine kinase 3)
- IRS2 (insulin receptor substrate 2)
- RSRP1 (arginine and serine rich protein 1)
- P4HTM (prolyl 4-hydroxylase, transmembrane)
- PAM (peptidylglycine alpha-amidating monooxygenase)
- LGALS8 (galectin 8)
- MDFIC (MyoD family inhibitor domain containing)
- CAVIN2 (caveolae associated protein 2)
- ZNF277 (zinc finger protein 277)
- YPEL5 (yippee like 5)
- ABCC3 (ATP binding cassette subfamily C member 3)
- BEX1 (brain expressed X-linked 1)
- ID4 (inhibitor of DNA binding 4)
- TM4SF4 (transmembrane 4 L six family member 4)
- FCGBP (Fc gamma binding protein)
- ITGB4 (integrin subunit beta 4)
- DUSP4 (dual specificity phosphatase 4)
- TGFBR2 (transforming growth factor beta receptor 2)
- IDS (iduronate 2-sulfatase)
- 1060P11.3
- LXN (latexin)
- SPATA20 (spermatogenesis associated 20)
- TGM2 (transglutaminase 2)
- ATRX (ATRX chromatin remodeler)
- CD59 (CD59 molecule (CD59 blood group))
- SLC1A1 (solute carrier family 1 member 1)
- HPGD (15-hydroxyprostaglandin dehydrogenase)
- TIPARP (TCDD inducible poly(ADP-ribose) polymerase)
- LEPR (leptin receptor)
- DDX3Y (DEAD-box helicase 3 Y-linked)
- FAM8A1 (family with sequence similarity 8 member A1)
- IGF1R (insulin like growth factor 1 receptor)
- HLA-E (major histocompatibility complex, class I, E)
- CST1 (cystatin SN)
- TRAPPC6A (trafficking protein particle complex subunit 6A)
- AREG (amphiregulin)
- BEX3 (brain expressed X-linked 3)
- PLAU (plasminogen activator, urokinase)
- CAST (calpastatin)
- SOX4 (SRY-box transcription factor 4)
- LGALS3BP (galectin 3 binding protein)
- TFPI (tissue factor pathway inhibitor)
- HBP1 (HMG-box transcription factor 1)
- HSD17B11 (hydroxysteroid 17-beta dehydrogenase 11)
- CD55 (CD55 molecule (Cromer blood group))
- MARCKS (myristoylated alanine rich protein kinase C substrate)
- TXNIP (thioredoxin interacting protein)
- MTSS1 (MTSS I-BAR domain containing 1)
- CAMLG (calcium modulating ligand)
- DUSP6 (dual specificity phosphatase 6)
- LTA4H (leukotriene A4 hydrolase)
- PDGFD (platelet derived growth factor D)
- AMIGO2 (adhesion molecule with Ig like domain 2)
- AGR2 (anterior gradient 2, protein disulphide isomerase family member)
- DEPP1 (DEPP autophagy regulator 1)
- N4BP2L1 (NEDD4 binding protein 2 like 1)
- PDCD4 (programmed cell death 4)
- ITPR3 (inositol 1,4,5-trisphosphate receptor type 3)
- LDLR (low density lipoprotein receptor)
- NR4A2 (nuclear receptor subfamily 4 group A member 2)
- PROS1 (protein S)
- GULP1 (GULP PTB domain containing engulfment adaptor 1)
- ABLIM1 (actin binding LIM protein 1)
- TOX3 (TOX high mobility group box family member 3)
- IRS1 (insulin receptor substrate 1)
- ETHE1 (ETHE1 persulfide dioxygenase)
- FAM13A (family with sequence similarity 13 member A)
- MYOF (myoferlin)
- BNIP3L (BCL2 interacting protein 3 like)
- CCPG1 (cell cycle progression 1)
- PLPP3 (phospholipid phosphatase 3)
- DPYD (dihydropyrimidine dehydrogenase)
- SLC25A6 (solute carrier family 25 member 6)
- H2AC6 (H2A clustered histone 6)
- LDOC1 (LDOC1 regulator of NFKB signaling)
- ITGA3 (integrin subunit alpha 3)
- LETMD1 (LETM1 domain containing 1)
- SERPINB1 (serpin family B member 1)
- IGBP1 (immunoglobulin binding protein 1)
- TRIM22 (tripartite motif containing 22)
- IFITM1 (interferon induced transmembrane protein 1)
- C1RL (complement C1r subcomponent like)

Decreased expression (136):
- ABHD6 (abhydrolase domain containing 6, acylglycerol lipase)
- ANP32E (acidic nuclear phosphoprotein 32 family member E)
- APOBEC3B (apolipoprotein B mRNA editing enzyme catalytic subunit 3B)
- ASF1B (anti-silencing function 1B histone chaperone)
- ASNS (asparagine synthetase (glutamine-hydrolyzing))
- ASPM (assembly factor for spindle microtubules)
- ATAD2 (ATPase family AAA domain containing 2)
- AURKA (aurora kinase A)
- AURKB (aurora kinase B)
- BIRC5 (baculoviral IAP repeat containing 5)
- BRCA1 (BRCA1 DNA repair associated)
- BUB1 (BUB1 mitotic checkpoint serine/threonine kinase)
- CA2 (carbonic anhydrase 2)
- CCNA2 (cyclin A2)
- CCNE1 (cyclin E1)
- CCNF (cyclin F)
- CDC20 (cell division cycle 20)
- CDC25A (cell division cycle 25A)
- CDC45 (cell division cycle 45)
- CDC6 (cell division cycle 6)
- CDC7 (cell division cycle 7)
- CDCA3 (cell division cycle associated 3)
- CDCA4 (cell division cycle associated 4)
- CDCA8 (cell division cycle associated 8)
- CDK1 (cyclin dependent kinase 1)
- CDK2 (cyclin dependent kinase 2)
- CDKN3 (cyclin dependent kinase inhibitor 3)
- CDT1 (chromatin licensing and DNA replication factor 1)
- CENPA (centromere protein A)
- CENPN (centromere protein N)
- CENPU (centromere protein U)
- CEP55 (centrosomal protein 55)
- CIT (citron rho-interacting serine/threonine kinase)
- CKS1B (CDC28 protein kinase regulatory subunit 1B)
- CSE1L (chromosome segregation 1 like)
- CSTA (cystatin A)
- CXCL12 (C-X-C motif chemokine ligand 12)
- CXCL14 (C-X-C motif chemokine ligand 14)
- DBF4 (DBF4-CDC7 kinase regulatory subunit)
- DEPDC1 (DEP domain containing 1)
- DHCR24 (24-dehydrocholesterol reductase)
- DHCR7 (7-dehydrocholesterol reductase)
- DHFR (dihydrofolate reductase)
- DHRS2 (dehydrogenase/reductase 2)
- DLGAP5 (DLG associated protein 5)
- DSCC1 (DNA replication and sister chromatid cohesion 1)
- DTL (denticleless E3 ubiquitin protein ligase adapter)
- EIF4EBP1 (eukaryotic translation initiation factor 4E binding protein 1)
- ELANE (elastase, neutrophil expressed)
- EMX2 (empty spiracles homeobox 2)
- EXO1 (exonuclease 1)
- FANCI (FA complementation group I)
- FEN1 (flap structure-specific endonuclease 1)
- FOXM1 (forkhead box M1)
- GINS1 (GINS complex subunit 1)
- GINS2 (GINS complex subunit 2)
- GINS3 (GINS complex subunit 3)
- GTSE1 (G2 and S-phase expressed 1)
- HAT1 (histone acetyltransferase 1)
- HBB (hemoglobin subunit beta)
- HJURP (Holliday junction recognition protein)
- HMGCS1 (3-hydroxy-3-methylglutaryl-CoA synthase 1)
- HMMR (hyaluronan mediated motility receptor)
- IL17RB (interleukin 17 receptor B)
- KIF14 (kinesin family member 14)
- KIF18B (kinesin family member 18B)
- KIF20A (kinesin family member 20A)
- LMNB1 (lamin B1)
- LSM3 (LSM3 homolog, U6 small nuclear RNA and mRNA degradation associated)
- LSM5 (LSM5 homolog, U6 small nuclear RNA and mRNA degradation associated)
- LTF (lactotransferrin)
- MAD2L1 (mitotic arrest deficient 2 like 1)
- MCM10 (minichromosome maintenance 10 replication initiation factor)
- MCM4 (minichromosome maintenance complex component 4)
- MCM6 (minichromosome maintenance complex component 6)
- MIS18A (MIS18 kinetochore protein A)
- MKI67 (marker of proliferation Ki-67)
- MSX1 (msh homeobox 1)
- NCAPG (non-SMC condensin I complex subunit G)
- NCAPG2 (non-SMC condensin II complex subunit G2)
- NCAPH (non-SMC condensin I complex subunit H)
- NEIL3 (nei like DNA glycosylase 3)
- NEK2 (NIMA related kinase 2)
- NIBAN1 (niban apoptosis regulator 1)
- NUP107 (nucleoporin 107)
- NUSAP1 (nucleolar and spindle associated protein 1)
- OIP5 (Opa interacting protein 5)
- ORC6 (origin recognition complex subunit 6)
- PARP2 (poly(ADP-ribose) polymerase 2)
- PBK (PDZ binding kinase)
- PHGDH (phosphoglycerate dehydrogenase)
- PLK4 (polo like kinase 4)
- POLA2 (DNA polymerase alpha 2, accessory subunit)
- PPIF (peptidylprolyl isomerase F)
- PRAME (PRAME nuclear receptor transcriptional regulator)
- PRC1 (protein regulator of cytokinesis 1)
- PSAT1 (phosphoserine aminotransferase 1)
- PYCR1 (pyrroline-5-carboxylate reductase 1)
- RAD51 (RAD51 recombinase)
- RAD51C (RAD51 paralog C)
- RAD54B (RAD54 homolog B)
- RAD54L (RAD54 like)
- RFC2 (replication factor C subunit 2)
- RFC3 (replication factor C subunit 3)
- RFC4 (replication factor C subunit 4)
- RFC5 (replication factor C subunit 5)
- RRM2 (ribonucleotide reductase regulatory subunit M2)
- SCGB1D2 (secretoglobin family 1D member 2)
- SCGB2A1 (secretoglobin family 2A member 1)
- SDF2L1 (stromal cell derived factor 2 like 1)
- SERPINB2 (serpin family B member 2)
- SHCBP1 (SHC binding and spindle associated 1)
- SLC1A4 (solute carrier family 1 member 4)
- SMC2 (structural maintenance of chromosomes 2)
- SNRNP25 (small nuclear ribonucleoprotein U11/U12 subunit 25)
- SNRPA1 (small nuclear ribonucleoprotein polypeptide A')
- SPAG5 (sperm associated antigen 5)
- SPC25 (SPC25 component of NDC80 kinetochore complex)
- SPDL1 (spindle apparatus coiled-coil protein 1)
- SUV39H1 (SUV39H1 histone lysine methyltransferase)
- TACC3 (transforming acidic coiled-coil containing protein 3)
- TIMELESS (timeless circadian regulator)
- TK1 (thymidine kinase 1)
- TOP2A (DNA topoisomerase II alpha)
- TPX2 (TPX2 microtubule nucleation factor)
- TRIP13 (thyroid hormone receptor interactor 13)
- TUBG1 (tubulin gamma 1)
- TYMS (thymidylate synthetase)
- UBE2C (ubiquitin conjugating enzyme E2 C)
- UBE2S (ubiquitin conjugating enzyme E2 S)
- USP1 (ubiquitin specific peptidase 1)
- VRK1 (VRK serine/threonine kinase 1)
- VTCN1 (V-set domain containing T cell activation inhibitor 1)
- YKT6 (YKT6 vesicular SNARE protein)
- ZWILCH (zwilch kinetochore protein)
- ZWINT (ZW10 interacting kinetochore protein)
